Acetazolamide-47 mg/kg in Corn Oil-Rat-Liver-1d
Rattus norvegicus, Enrichr library DrugMatrix

Set type: genes differentially expressed in rat or human cells and tissues after a compound
Resource: https://ntp.niehs.nih.gov/drugmatrix/

Up-regulated or higher (301):
A2m Abhd14b Acly Acp2 Adamts1 Adh4 Adi1 Agxt2 Aifm1 Ak3 Akr7a3 Alad Alb Amacr Apcs Apoa1 Apoa2 Apoa5 Apoe Araf Arf4 Arf5 Arl1 Asgr1 Tat
Atp2b1 Atp5po Atp6v1c1 Atp6v1f Avpr1a Baat Bcas2 Bri3 Btf3 Btg2 Bzw1 C1qc C5h1orf210 C8b C9 Calm2 Canx Ccnt2 Ccs Cd302 Cdc42 Cdh1 Cdk9 Cept1 Cfi
Chac1 Churc1 Cib1 Cideb Cisd1 Clpx Cltc Comt Copb2 Cops9 Cox7a2l Cp Crot Csde1 Ctsc Cxxc5 Cyb5a Cycs Cyp2a2 Cyp2c22 Cyp2c6 Cyp2e1 Cyp3a23-3a1 Cyp4f6 Cyp51
Dars1 Dcxr Ddx6 Desi2 Dio1 Dmgdh Dnajc3 Dnajc9 Dpyd Dpys Dusp7 Dynll1 Dynll2 Eif2s2 Emc3 Enpep Ethe1 F10 Fabp7 Fads1 Fcgrt Fkbp1a Fmo1 Fmo5 G0s2
G6pc1 Gadd45gip1 Gars1 Gclc Gclm Gda Gdi2 Gjb1 Gjd2 Gk Glyatl2 Gne Gnmt Gnpnat1 Grpel1 Gstm1 Gys2 Hacd2 Hadh Hao2 Havcr1 Herpud1 Hmgcs1 Hmgn1 Hnrnpa1
Hnrnpk Hprt1 Hsbp1 Hsd17b2 Hsd3b7 Icam1 Id3 Idi1 Igfbp3 Il1rap Immt Insig2 Ipo7 Itih3 Jpt2 Khk Klf4 Ldhal1 LOC685548 Lrp11 Lrpap1 Lsm5 Lsr Mal2 Maob
Map3k12 Mat1a Mbl1 Mdh2 Mgat1 Mgmt Mpc1 Mpst Mrpl18 Mrpl43 Mrpl53 Mrps7 Msmo1 Mtarc2 Mtch2 Mxd4 Myd88 Ndufa5 Ndufb11 Ndufs7 Nedd4 Nfe2l2 Nipsnap1 Nme2 Nme3
Npm1 Nqo1 Nr1h4 Nt5e Nupr1 Orai1 Orm1 Papola Pck1 Pdia3 Pdia4 Pdia5 Pdlim1 Pdpk1 Pemt Pfdn5 Pgam1 Pgcka1 Pgk1 Pgrmc1 Pigr Plau Plg Plpp3 Pnrc1
Pon1 Ppa1 Ppm1a Prdx4 Proc Psma1 Psma2 Psmc5 Psmd3 Psme2 Puf60 Rab5if Rarres2 Rbm25l1 Rcbtb2 Rdh7 Rexo4 RGD1561181 RGD1564906 RGD1565157 Rnase4 Rnf128 Rnf139 Rnls Rpl18
Rpl23 Rpl39 Rps10 Rps19 Rps20 Rps8 Rpsa RT1-Da S100b Sc5d Scarb1 Sccpdh Scp2 Sdhd Sec11a Secisbp2l Selenoi Sephs2 Serpina3c Serpina3m Serpind1 Sigmar1 Sik1 Slc10a1 Slc16a1
Slc22a7 Slc25a25 Slc2a2 Slc37a4 Slc40a1 Slc7a7 Snrpel1 Snx3 Sod1 Spp2 Srsf11 Ssr2 St3gal6 Stap2 SULT1C1 Sult1e1 Sult2a1 Tarbp2 Tent2 Tgif1 Timm13 Timm23 Timm8a1 Tmed2 Tmem205
Tnfrsf9 Tob2 Top1 Tpt1 Tram1 Trap1 Tsc22d1 Tspan12 Txn1 Txnip Ube2b Ube2r2 Ubqln1 Ugdh Ugt2b15 Upb1 Vdac3 Vkorc1 Vtn Ybx3 Yipf5 Ywhag Ywhah Zfp36 Zfp36l1
Zfyve21

Down-regulated or lower (299):
Chdh, Eef2, Tmed7, Nr1h3, Isyna1, Cox5a, Kcna2, Hspb3, Nrbp2, Rps11, Akr1a1, Fgb, Adora3, Rai14, Slc25a30, Faap24, Cyp3a18, Adra2b, Plac8, Swi5, Pxylp1, Irf2bpl, Spon2, Sumo3, Rybp,
Eif4a1, Alcam, Pttg1ip, Selenbp1, Wbp2, Bckdhb, Hspa5, Cbs, Ghdc, Pecr, Tnfrsf1a, Cul3, Csad, Papss1, Apoc1, Mrfap1, Srrm2, Dus1l, Hrg, Cd74, Ebp, Pxmp4, Banf1, Tollip, Fam120a,
Mtarc1, Hmga2, Insyn1, Sds, Rpl29, Rdh16, Rps15, Lactb2, Fth1, Hypk, Mrps5, Rpl6, Actl6a, Ibsp, Cdkn1a, Ephx1, Dpagt1, Oas1k, Txndc15, Esd, Serping1, Psmb3, Ccdc47, Cpb2, Vdac2,
Abcc6, Pkdcc, Cmtr1, Cdc50a, Hibadh, Foxa3, Hsd17b6, Cmbl, Cyp2c11, Atp6v0b, Wdr83os, Cxcl12, Fmo3, Gc, Sult1b1, Tmem14c, Uqcrh, Ndufa3, Tst, Slc27a2, Dnpep, Dgat2, Crat, Rpl35a, Mrps33,
Slc19a2, Popdc2, Dnase1l3, Rps3a, Tmem50a, Mgat3, Copa, Tspan31, Cox7b, Psmb4, Eif2s1, Os9, HSD3B, Eef1b2, Retsat, Samm50, Atp6ap2, Serpini2, Fcna, Sert1, Prdx1, Napa, Pccb, CES5, Vps51,
Fbxo9, Gsta2, Rab8b, Atp5mc2, Cd36, Ube2l6, Isca2, Zfp638, Urah, Dusp2, Fetub, Mgst1, C3, Selenof, Tmem150a, Prodh1, Rab17, Cpt1a, Slpi, Psmc4, Pmvk, Adra1b, Hsd17b10, Stmp1, Slc22a18,
Serpina10, Stac3, Map2k5, G3bp2, Ctdsp1, Ephx2, Hadhb, Plpp5, Otc, C18h18orf32, Ccl6, Sar1b, Peli1, Etf1, Psmd6, Aldh6a1, Akr1c14, LOC302085, Cdo1, Prph, Uqcc2, Nop9, Acy1, Eci3, Dapk1,
Sdf2l1, Rps6, Rdh11, Gckr, Chst10, Dpm2, Sypl1, Mrps23, Kynu, Arap1, Cavin3, Tcp1, Lhpp, Azgp1, Plbd2, Babam2, Fbxw5, Sdhb, Acadm, Srd5a1, Tacr1, Nlgn2, Etfb, Nop10, Ang,
C1qa, Wfdc2, Tsku, Cse1l, Gstt3, Tpsb2, Asgr2, As3mt, Ftcd, Hacl1, Psmc2, Ece1, Capn15, Ip6k1, Pc, Ctsh, Rpl12, Pts, Psma5, Hspe1, Acox1, Mag, Pyroxd2, Rpl32, Papss2,
Son, Psmd13, Clta, Katnbl1, Ndfip1, Hspa8, Tmed9, Selenop, Ltap1, Fabp1, Iah1, Ldha, Lcat, Lamtor1, Ammecr1l, Fbp1, Asic3, Atp5mf, P4hb, Helz2, Aldh3a2, C1qbp, Tmem38b, Adtrp, Rps17,
Tmem256, Nit1, Cpn1, Smpdl3a, Pold4, Coa5, Cox18, Rbm8a, Atp5mc3, Anapc2, Ppcs, Tmem176a, Mst1, Rnf10, RGD1309362, Nptxr, Serp1, Serf2, Osgin1, Slco2b1, Clk4, Ces1c, Cisd3, Irak1, Tars1,
Hp, Ppp2r5e, Acaa1b, Ppp4r3a, Slc25a3, Hal, Pgap6, Glod5, Pklr, Pah, Echs1, Acta2, Tbca, Msrb1, Reep6, Tceal8, Ehhadh, Tmem223, Atp5f1a, Ndufb8, Ahcy, Cdh17, Depp1, Phb2
